# Genes Down-Regulated In CAG Length-Dependent Genes In 10 Mon Mouse Cortex PMID26900923

Organism: Homo sapiens
Source: Enrichr library HDSigDB Human 2021
Set type: gene signatures collected for Huntington's disease research
Resource: https://www.hdinhd.org/

Genes (943):
TTYH3, ACSBG1, UBTF, PTGDR2, MFAP3L, CPNE9, COA8, PHKG1, TYRO3, KCTD17, C4A, MOXD1, TTC9B, TST, CFAP69, CALM2, HAPLN1, SCN5A, PDIA5, LRIG1, PHTF2, MMD2, PRKAR1B, PTPRVP, GJA1,
TAFA1, GFRA2, DDHD1, PER3, SORCS3, SLC7A10, GNAO1, ACAT2, PPP1R1B, CHGB, SEPTIN7, NUPR1, CABLES2, VIP, RGS4, PLPP6, CLEC18C, SST, THAP1, SMARCD3, LIN37, SLC16A4, RAB40A, IFT20, GPR83,
TMEM14A, AGPAT5, TLCD4, MDFIC2, HRH3, COQ8B, FAHD1, PLD3, CALM3, FAM163A, MTRFR, DLEC1, CD164L2, DCDC2B, PTPN5, SCG3, CLEC18A, MCTP2, HIGD1A, ABR, SYNPR, CHRDL1, NUTF2, MSMO1, NTSR2,
MXRA7, ISYNA1, KIAA0513, NDRG3, PPP6R1, KCNQ1OT1, HTT, PLEKHO1, NTRK3, SLC35C1, MSANTD1, SMPDL3A, AMY1A, THRSP, PRRT2, RD3, NDRG2, CFAP92, DUSP7, DDIT4L, TCTN2, MAS1, TMEM132E, DUSP18, PKHD1L1,
BCKDHB, AKAP5, ACSS1, CNGA2, ITGA9, NPY5R, TMEM114, MATN2, GDPD5, RFC5, IGSF11, EVA1A, RYR1, SLC17A7, CXCL14, PTDSS2, PNRC2, VSNL1, CPNE2, TBCE, WNK4, CA12, ESPNL, SLC7A4, CYB5R4,
DIO3, RGS20, CHST1, CCN2, FADS1, NEFM, TIMP4, PLA2G5, BRK1, EVC, RAB40B, RPH3A, ODAD3, LAMP5, HPCAL1, DBX2, RAMP1, NEU2, HAUS3, YAP1, SH2D5, WIPF3, LCAT, CCDC3, CLK3,
CATSPERG, WNT7B, ACTR1B, MED9, FXYD5, GRM3, INHBA, IGSF9, TMEM176A, ATP1B3, HEY1, FTH1, KIF23, DCLK1, ISCA1, SFN, DPY19L1, PDE8A, TSPAN11, CINP, SMOC2, PAK1, LIPG, VSIG2, RASD2,
SLC30A3, GM2A, INF2, PENK, ELOVL7, VWA1, HIPK4, PGBD5, RASGRP1, GRIN2C, SLC1A2, NRN1, GLUD2, EGLN1, TCAP, IFT56, VAMP1, LDHD, AMY1C, IL11RA, SPA17, PIM1, TRIL, PIP5KL1, RGS7,
SERPINH1, IPCEF1, ASRGL1, RAPGEFL1, MMP17, CACNG3, TMEM14C, POLR2J3, CTSD, CAMK2A, TMEM25, SCD, GRAMD2B, PFKL, ITGA10, OGA, CD4, CA2, SYNPO, TMEM97, TPM1, ST3GAL4, ALDOC, WNT10B, PID1,
PRKG2, SLC28A1, H2BC7, AKT2, BNIP5, CPNE5, RASGEF1B, MMP15, PAGR1, ERC2, BPIFB4, ARR3, DGAT2L6, PPP1R37, TTC4, PTCH2, DPP10, TTC7A, HPN, SEMA4A, CHI3L1, JDP2, SEMA5B, ALOX12B, PPP1R1A,
HSPA1B, ALDH7A1, CA3, SDF2L1, ENC1, MTSS2, MYOD1, EPHX2, ATP1B2, IGFN1, MT3, HDDC3, RBPJ, RDH10, SARAF, RFLNB, ANKRD13B, EDNRB, TBC1D22A, TRPC6, ANKRD63, RILPL1, CFAP300, FAM43A, SLC39A2,
BOK, TYW5, NTNG2, TMEM141, PLXND1, OTOF, PLK5, BRWD1, PDE8B, KLHL17, CRIP2, EFHD2, SEC14L1, APOO, SEPTIN5, QDPR, SLC16A6, SLC25A18, KCTD4, KIF17, GNAL, CCDC90B, MYH6, CATIP, MYH2,
ENTPD2, TMEM210, ITIH3, ASPNAT, SLC30A2, CROT, TMPRSS6, SIPA1L1, GSTA1, SOWAHA, DNAI1, HERC6, IQCJ-SCHIP1, ANKRD23, PLEKHN1, KCNIP3, TLL2, MAF, TMEFF2, CSDC2, LBHD2, BMP1, TTPA, FAM174C, RALY,
HRAS, GOLM1, KIF22, OTOP2, AP1S1, CYP2J2, SNW1, AHCYL1, OR51E2, VDR, FRZB, TUBA8, S1PR1, GUCY2GP, TRIP10, GUCY1A1, PIWIL2, LRTM2, LPL, KCNK1, ADAM23, DRC11L, BAG1, PIP5K1B, PRMT8,
STARD8, CPLX3, SLC4A11, CLEC18B, NTAQ1, C4B_2, GRM4, ADCY2, TWF2, DHRS3, KCNC3, HJV, SLC27A3, SCHIP1, APLN, TRIM8, FBXW7, ALDH1L1, C2CD4C, NRXN3, MEI1, LRATD1, GCNT4, PHTF1, TMEM234,
METRNL, OR4D1, GAL3ST3, CFAP57, DNAJC10, NGEF, CD302, MYO1A, TSPAN2, RIN1, CAP2, CPE, METRN, MAPK4, TESC, CCNG1, FZD10-AS1, SLC6A11, CAMK2B, CIAO3, DAGLB, CARTPT, AP1G2, RHOBTB2, HSPA1A,
GSTA2, TSPAN5, SELENOW, STXBP2, MICOS10-NBL1, CAMK2N1, GPM6B, RBFOX3, LGI4, MED8, PLEKHG4, ANKRD35, MTPN, HRK, ARHGAP10, KCNJ5, SPAG5, DMP1, POLR2J, ARPP21, GLT8D2, FKBP2, SLC15A2, IL10RB, MGLL,
TERF1, LINGO1, RRAGD, CDK16, NNAT, NELL1, EFHD1, H2BC5, THSD7B, PLPP3, ARHGEF25, ADAMTSL2, ACSL3, SERF2, POLR2J2, KCNV1, MTHFS, NUDT3, FJX1, OPRK1, KISS1, DCBLD2, CPLX2, PRSS23, PAQR7,
RASGRP2, AK2, KIF5C, SERTM1, CD6, DAB1, TSNAX, MST1L, ARHGAP4, EXTL1, CAT, PRXL2B, PRADC1, NBL1, ACSS2, IL33, CCDC190, NLRC3, METTL17, ADHFE1, DLGAP1, PGAM2, GPCPD1, KCTD1, SERPINE2,
THEM6, NPTN, TRIM9, SCUBE1, FAM107A, RAB40AL, RASA4B, MST1, POP5, FGF9, SYNE4, CHST2, EVC2, WWC1, AMY1B, BRMS1, VHL, LARGE1, BAZ1A, ATAD2, GSTA5, MFGE8, NAPA, GPR37L1, DMPK,
AGT, ITPKA, NXN, CHST11, CYP2G1P, EPHX1, GLDC, CAMKV, FGFR3, SLC1A3, CMBL, GLUL, SORT1, PITPNC1, PRKCA, MAP6D1, TNFRSF8, MDGA1, RREB1, BTBD17, SLC38A3, RBFOX1, CEP83, QKI, MLC1,
ITPA, NAT8, H2BC4, KLHDC7A, LXN, ELL3, TLCD1, CST3, TAMALIN, BATF3, SIRPG, WSB2, PMP22, SARDH, TTLL3, ARPP19, RBP4, R3HDM1, TBC1D2, CYP4F3, PPME1, TANK, GABBR1, TMEM47, NIBAN3,
OAF, CHIA, PCP4L1, PANK1, ITPRID1, MIEN1, PPP1R9B, ODC1, SIRPB1, PTTG1IP, JOSD1, CYP46A1, ITGA11, AMT, MERTK, ASAH1, NCS1, GRIA3, TNFRSF4, BBLN, LYNX1-SLURP2, RPS6KA2, H2BC10, FGF3, GFY,
NECAB3, GLUD1, SYTL1, ZGLP1, EPHA10, MYORG, NPTX2, UBE2QL1, FPGT, RIDA, NRSN1, GSTA3, GSTM5, TRAIP, INTS7, CTXND1, SLC9A5, LUZP2, INSL5, ADARB1, CCDC7, PAK6, NPL, PRKCE, LRRC74B,
DOK3, MCTS1, KCTD15, ZFPM1, ADAM33, UNC13D, CHRM3, FAM13C, TTYH1, RGS12, RASL10B, FADS2, NECAB2, GPX6, MAPK12, ACSL6, CYP4F11, RASD1, ABHD3, SSC5D, RASL10A, SEMA3F, FDFT1, RPL27A, KALRN,
PTN, DKKL1, SLA2, CMC2, TMEM14B, SH3BP1, KCNK4, YIPF1, ERBB2, STARD3, DNAI4, ADAMTS13, KASH5, JPH4, SEC14L2, SEMA7A, CA11, KCNIP2, PDAP1, CHGA, STAC3, LINGO3, PPP3R1, EIPR1, ATP6V1C2,
MYL4, CAVIN3, PKP1, CAMKK1, ACRBP, AMY2B, POLN, RASGEF1C, H2BC8, H2BC11, DCXR, SMPD4, GPD1, BFSP2, CFAP206, AFAP1L1, NCAN, NCBP2AS2, BAP1, VAT1L, ADSS2, TRIM54, RGS8, MTERF1, APOE,
CTXN1, CRHBP, MSLNL, ANGPTL2, ATPSCKMT, PCSK2, ACTA1, ASPG, AVP, H2BC6, NPY, GGA2, EPOP, MYH7, SPCS3, ZMYND8, TMEM40, EPOR, CXXC5, CDKN1C, GSTM2, H2AZ2, FBXW12, FGFRL1, CDH4,
PLEKHO2, TMEM231, TMEM14DP, CYB5B, ST6GALNAC4, OBSCN, GLIPR2, STARD10, COL20A1, DUSP13B, CDH24, LMO1, CLEC11A, CHN1, TUBB2A, ATP1A2, E2F5, ARHGEF15, CENPW, TTC14, STAC2, DGKB, TMC4, CNTFR, WFS1,
CYP4F12, SLC25A41, SCN4B, HOPX, TMEM91, HAPLN4, CCDC27, MYOM3, FARP1, DDN, ARHGEF39, DDIT3, C4B, SLC23A3, FAM184B, FNDC3B, NAT8B, COL17A1, KCNH4, NSDHL, CRACDL, ATG12, ZBTB1, PKIG, TTLL11,
FUT8, PDP1, SDF4, SFXN5, SCN1B, TSPAN12, EMC3, AGA, NLK, STK26, ASPRV1, SULF1, KCNJ9, PMEPA1, H2BC21, OLFM1, NRN1L, PRKCB, ENHO, RBP1, MAPK6, CHRNA10, DLG4, GSG1L, BAIAP2,
CDH22, MIR124-1HG, PIN1, WFDC3, CYP4F2, DRC3, KCNC1, TM6SF2, PRCD, SLC39A12, DAZAP2, AK5, PRXL2A, SBNO1, PPP1R36, ITPKB, CHEK1, SUSD2, PHLDA3, CCDC171, TUBB2B, TPPP, MACIR, PPP3CA, MRPS14,
FANCD2, HTRA1, SNAP25, SMOX, ALDH1L2, CABP1, STK32C, CAMKK2, DUSP14, JMJD7-PLA2G4B, CBR3, GHR, AMY2A, TTL, ATP2B2, RPA3, DESI1, DOC2GP, PPARA, ZBTB7C, MAN1C1, KCNK13, BTBD10, BCAN, CX3CL1,
SLC4A4, LDHB, DHCR7, MAT2B, COPS7B, ACAA2, EPS8, PPM1H, QRFPR, ALLC, NDP, TTC7B, SEBOX, SIRPA, LIMD2, AP3S1, OOEP, GSTM3, ADAM8, LRRC32, ABHD6, SH3BGR, SMIM10L1, ELOVL1, DGKZ,
FXYD1, SLC25A34, FERMT2, BAALC, CCKBR, SLC25A37, TNNC1, RGL1, GABRD, ETNK2, DCDC2C, TMEM14EP, PRDX6, RASGRF2, IGSF9B, SORBS2, GOLT1A, CALM1, YWHAH, UBE2G2, MAL, PYCARD, HLF, CLU, ACAA1,
LEMD1, SLCO1C1, TP53I11, AGMAT, DIRAS2, LYNX1, S100A1, ALDH3B2, ZNF706, FUT9, TRIM37, RGS10, LY6D, TCF7, KCNJ16, HACE1, RASA4, SLC39A10, CA10, XK, DDAH1, CLCN1, PKD2L1, PLCB1, PLA2G7,
GPR153, AIFM3, GSTM1, THPO, RPL23A, LIN7B, RSPO2, KCNS2, NLRP6, FAM81A, ERFE, JSRP1, RPP14, TSPAN33, KCNJ10, SEC61A1, BUB1B-PAK6, PLA2G4B, CDK5R1, SPARCL1, LIX1, RTN4RL1, RNF115, MYH1, PCSK9,
CABLES1, KCNA1, SHISA4, PLEKHA2, PPP4R4, MEGF11, HABP4, TSPAN7, ACVR1C, DMTF1, MYH4, SRSF1, MYBPC3, SCRN3, SYT12, ABLIM2, SFRP5, TSPYL5

Study: PMID:26900923
